TMEM126B
Homo sapiens, CM4AI KOLF21J CRISPRi Gene Perturbation Atlas, Harmonizome

Up-regulated genes (224):
ABCC9, ACAD8, ACTR3C, ADAM7, ADAMTSL2, ADGRL4, ADH1B, ADH4, AGBL1, AGT, AKNAD1, ALDOB, ALPG, ANKK1, ANKRD30A, ANKS4B, ANO3, ANXA1, APOBEC4, ARSH, ATR, B4GALT6, BHLHA9, BIN2, BTC,
C16orf78, C17orf114, C1orf105, C7, CCDC83, CCDC9, CD52, CD68, CDC42BPB, CDH6, CER1, CFAP144, CHRDL2, CIITA, CIST1, CLDN9, CLPS, CNTN6, COL20A1, CPLX4, CREB3L1, CTSL, CYP1A1, DCDC1, DDX4,
DEFB134, DIRAS3, DNAH9, DNAJC21, DROSHA, DRP2, DTWD2, DUOXA1, DUSP19, ENTREP1, ERICH4, ERMN, ERVV-2, EVI2A, EVPLL, F2, FAM161B, FAM167A, FAM187B, FAM240A, FBXO22, FBXO39, FGF16, FHIP2B, GAD1,
GAL, GALNT15, GALNT5, GANC, GJA3, GOLGA8M, GPATCH3, GPT2, HAL, HAO2, HKDC1, HMGN4, HNF4A, HSPA12A, IFITM10, IFNE, IGFL3, IMPG1, ITPRID2, KCNE2, KCNE4, KLF13, KLHL1, KLHL41, LARGE1,
LCT, LGR6, LMO7, LOC107986837, LPAR5, LRRC31, LRTM2, MAZ, MEP1A, MNX1, MOGAT3, MT1A, MYH13, MYOC, NANOS3, NDST4, NEUROD1, NKAIN2, NLRP3, NLRP7, NOTUM, NPIPA3, NRSN1, NTAQ1, NUTM2A,
OAS3, OASL, OR13A1, OR2A25, OR4D9, OR51M1, PATE2, PAX9, PCDHGA1, PDSS2, PGBDF, PHGR1, PLAAT4, PLEK, PNPLA1, POTEI, PPY, PRB3, PRDM16, PRKACA, PROSER2, PRR20G, PRR23C, PRSS16, PRSS57,
PTP4A1, PWP1, RABEP1, REELD1, REEP5, REP15, RHOJ, RNF128, RPL27A, RPL38, RPL7A, RS1, RSBN1, SACK1A, SCARA5, SCIN, SELENOM, SERPINB3, SHBG, SIGLEC15, SKOR1, SLAIN2, SLC17A8, SLC18A2, SLC25A2,
SLC25A6, SLC2A1, SLC6A12, SLFN14, SMCO3, SNTN, SOD1, SPEF1, SPNS3, STAB1, STMN4, SYNE3, SYNGR4, TAS2R46, TAS2R5, TBC1D21, TBX3, TENT5A, TEX38, TMC2, TMC6, TMEM132C, TMEM139, TMEM169, TMEM255A,
TMEM40, TMPRSS11E, TNFRSF13B, TNFRSF18, TNKS, TPSB2, TRPM2, TTC16, UBE2U, USP7, VTN, WBP11, XCL1, ZBTB25, ZBTB34, ZBTB41, ZC3H11D, ZC3H12B, ZDHHC5, ZNF556, ZNF568, ZNF705A, ZNF705B, ZNF90
